# Differentially Expressed Proteins In Cerebrospinal Fluid Of 8 Wk R6/2 Mice PXD004973

Organism: Mus musculus
Source: Enrichr library HDSigDB Mouse 2021
Set type: gene signatures collected for Huntington's disease research
Resource: https://www.hdinhd.org/

Genes (728):
A1bg, Aamdc, Abat, Abhd14b, Abhd16a, Acadsb, Acot13, Acot7, Actg1, Actl6b, Actr10, Adam11, Adam22, Adap1, Add1, Add2, Aebp1, Afg3l2, Afm, Ahcyl1, Ahsg, Ahsp, Akap12, Aldh18a1, Aldh1l1,
Aldh1l2, Aldh5a1, Alyreffm7, Ank2, Anp32b, Anp32e, Ap1b1, Ap2a1, Ap2b1, Ap2m1, Ap2s1, Ap3b2, Ap3d1, Apex1, Api5, Apmap, Apoa2, Apoa4, Apoc3, Apoh, Apom, Appl1, Arf4, Arhgap1, Armc1,
Arpc5l, Asah1, Aspn, Asrgl1, Atl1, Atp6v0a1, Atp6v1a, Atp6v1d, Atp6v1e1, Atp6v1e2, Atp6v1g2, Atp6v1h, AW551984, B4gat1, Bin1, Bin2, Bri3bp, Bsn, Bub3, C1qbp, C2, C4b, C9, Cadps, Cadps2,
Camk2b, Camk2d, Camk4, Capg, Capza2, Cbr4, Cbx3, Cct7, Cd5l, Cdh2, Cdipt, Cds2, Cenph, Cfb, Cfd, Cfdp1, Cfi, Chchd3, Chn2, Chordc1, Cirbp, Cisd3, Ckap4, Ckb, Clec3b,
Clic1, Clta, Cltb, Cmas, Cnbp, Cnp, Cnrip1, Cntn2, Coch, Col1a1, Col1a2, Col3a1, Colec12, Cops5, Cops6, Coq9, Coro1a, Coro1c, Cox20, Cp, Cpb2, Cplx2, Cpn1, Cpn2, Cpq,
Cpsf6, Cpxm2, Crat, Crip1, Crip2, Cryz, Csf1r, Ctnna1, Ctss, Ctsz, Cul1, Cul3, Cul4b, Cyfip1, Cyfip2, Dbn1, Dbnl, Dcn, Dcps, Dctn2, Ddah1, Ddb1, Ddx1, Ddx17, Ddx39a,
Ddx39b, Ddx5, Ddx6, Dek, Dhrs1, Dhrs4, Dhx15, Dhx9, Dld, Dlg2, Dlg3, Dlst, Dmtn, Dmxl2, Dnaja2, Dnajb11, Dnajb6, Dnajc5, Dnm1l, Dnm2, Dnm3, Dnpep, Dpp10, Dpysl4, Dpysl5,
Drap1, Dync1h1, Echs1, Eci1, Ecm1, Edf1, Eef1b2, Eef1g, Efemp1, Efhd1, Efhd2, Eftud2, Egfr, Ehd3, Ehd4, Eif3c, Eif3f, Eif3i, Eif3m, Eif4a1, Elavl1, Elavl3, Eno1b, Enpp5, Epb41l1,
Eps8l2, Erh, Erp29, Ewsr1, Extl2, F2, Fabp4, Fam162a, Fam3c, Farp1, Farsa, Farsb, Fbln1, Fbln5, Fdxr, Fen1, Fgg, Fkbp4, Flot2, Fmod, Fn1, Fth1, Fubp3, Fus, Fxn,
Fxyd2, Fyn, Gad2, Galk1, Gas7, Gc, Gda, Gdi1, Get3, Gfap, Ggh, Gk2, Gls, Gmps, Gnao1, Gnb5, Gng11, Gng12, Gpam, Gpc1, Gphn, Gpld1, Gpm6b, Gprin1, Grpel1,
Gsk3a, Gsn, Gstk1, Gstt1, Gtf2i, Gykl1, Gzmm, H2ac12, H2ac13, H2ac15, H2ac22, H2ac23, H2ac4, H2aj, H2az1, H2az2, H2bc15, H2bc18, H2bc9, H4c14, H4c2, H4c6, Hacd3, Hcfc1, Hddc3,
Hebp1, Hephl1, Hgfac, Hmgb2, Hmgb3, Hmgcl, Hmgn2, Hmgn3, Hnrnpa0, Hnrnpa1, Hnrnpab, Hnrnpdl, Hnrnph1, Hnrnph3, Hnrnpl, Hnrnpll, Hnrnpm, Hnrnpr, Hnrnpu, Hnrnpul2, Hpcal4, Hpx, Hrg, Hsbp1, Hsd17b10,
Hsdl1, Hsp90aa1, Hspa1l, Hspa2, Hspa4l, Hspa8, Hspb6, Hspd1, Hspg2, Idh3b, Idh3g, Ifnar2, Igfbp2, Igfbp3, Igfbp4, Igfbp5, Igfbp7, Ighg1, Igkc, Il1rap, Ilf3, Inpp4b, Ipo7, Iqsec1, Iqsec2,
Irf2bpl, Islr, Itih1, Itih2, Itih3, Itih4, Itih5, Itpa, Itsn1, Ivd, Kctd8, Khdrbs1, Khdrbs2, Khdrbs3, Khsrp, Kif21a, Kif2a, Kng2, Lactb, Lama4, Lamtor5, Lap3, Lbp, Lck, Lgals3bp,
Lifr, Lin7a, Lrg1, Lrp1, Lsamp, Lsm14b, Lsm2, Luc7l2, Lum, Lxn, Ly6h, Lypla2, Macf1, Man2b1, Map1b, Map6, Map6d1, Mapk1, Mapre2, Mapre3, Mapt, Matr3, Mdh2, Mecr, Mef2a,
Mef2c, Mef2d, Mgst3, Mims1, Mpi, Mpp2, Mrrf, Msi2, mt-Co2, Mybpc2, Myef2l, Myh10, Myh14, Myh6, Myh7, Nadk2, Nampt, Napg, Nasp, Nbea, Nbl1, Nckap1, Nckap1l, Ndrg4, Ndufab1,
Ndufv3, Nfia, Nfib, Nfic, Nfix, Nfs1, Nfu1, Nid1, Nif3l1, Nipsnap1, Nipsnap2, Nlgn2, Nlgn3, Nme3, Nol3, Nono, Nova1, Nova2, Npm1, Nptx1, Nt5dc3, Nucleolin, Nudt3, Nup210, Ogdhl,
Ogn, Omg, Opalin, Opcml, Orm1, Oxr1, Pabpc1, Pabpc4, Pabpc5, Pabpn1, Pacsin1, Paics, Pak1, Pak2, Parvb, Patj, Pcbp1, Pcbp2, Pcbp3, Pcolce, Pcyox1, Pcyt2, Pdcd6, Pdcd6ip, Pdha1,
Pdhb, Pdk3, Pds5b, Pdxp, Pf4, Pfdn4, Pfdn6, Pfkp, Pfn2, Pgm2, Phyhip, Picalm, Pin1rt1, Pithd1, Pitpna, Pitpnb, Pitrm1, Plcb1, Plcxd3, Plec, Plg, Plin4, Plpbp, Plrg1, Pltp,
Plvap, Pmm2, Pon1, Ppa2, Ppargc1a, Ppdpf, Ppib, Ppil1, Ppp1r1a, Ppp1r1b, Ppp2r5d, Ppp3ca, Ppp3cc, Prdx3, Prelp, Prkar1a, Prkar2a, Prmt1, Prmt8, Prpf19, Prpf40a, Prrt3, Prss3l, Prxl2b, Psd3,
Psip1, Psma1, Psma4, Psmb2, Psmb3, Psmd12, Psmd3, Pspc1, Ptbp2, Ptpn23, Ptprn2, Pura, Purb, Purg, Pycard, Qsox1, Rab11b, Rab13, Rab1b, Rab3a, Rab3b, Rab3c, Rab3d, Rab8a, Rab8b,
Rabggta, Rabggtb, Rala, Raly, Rap1gds1, Rarres2, Rbbp4, Rbbp7, Rbm14, Rbm17, Rbm3, Rbm39, Rbmx, Rbmxl1, Rbmxl2, Rbp4, Rbx1, Rcc2, Rdh13, Reln, Renbp, Rer1, Rgs6, Rgs7, Rheb,
Rhoc, Rictor, Rmdn3, Rnase4, Rpl19, Rplp1rt, Rplp2-ps1, Rps17, Rps6ka1, Rps6ka2, Rps6ka3, Rtcb, Rtn3, Rtraf, Ruvbl2, S100a6, Safb, Safb2, Sar1a, Sar1b, Sart3, Scamp5, Scfd1, Scrn1, Selenop,
Sephs1, Septin3, Septin4, Septin6, Serpina6, Serpinc1, Serpind1, Serpinf1, Serpinf2, Serping1, Serpini1, Set, Sez6l, Sf1, Sf3a2, Sf3b1, Sf3b2, Sf3b5, Sfpq, Sgtb, Sh3bgrl, Sh3bgrl3, Sh3gl1, Sh3gl2, Sh3gl3,
Sh3glb1, Sh3glb2, Shmt2, Slc17a6, Slc25a13, Slc28a2b, Slc32a1, Slc6a5, Smarcc1, Smarcc2, Smc1a, Smpx, Snap23, Snap25, Snap91, Sncb, Sncg, Snrpa1, Snrpb, Snrpd1, Snrpd2, Snrpd3, Snrpf, Snrpn, Snx27,
Sorl1, Spacdr, Spag7, Sparc, Spock1, Sptbn1, Sptbn2, Sptbn4, Src, Srcin1, Srrm1, Srsf1, Srsf10, Srsf11, Srsf12, Srsf2, Srsf3, Srsf4, Srsf6, Ssb, Ssr4, St13, Stk24, Stk25, Stk26,
Strbp, Stx1b, Stx2, Suclg2, Sugt1, Sv2a, Syn1, Syn2, Syn3, Syncrip, Syngr1, Synj1, Syp, Syt1, Syt5, Tagln2, Tardbp, Tcn2, Tecr, Tfg, Thumpd1, Thy1, Timm50, Timm8b, Timm9,
Timp2, Tmod2, Tmpo, Tnfrsf21, Tom1l2, Tomm40, Tpd52, Tpm2, Tpp1, Tppp, Trap1, Trim2, Trim28, Trir, Tsc22d1, Tsc22d2, Tsc22d3, Tsfm, Tsnax, Tspan7, Tspyl4, Tst, Ttyh1, Tuba1a, Tubb4a,
Tubb4b, Tufm, Txn2, Txnrd1, U2af2, Ubap2l, Ube2l6, Ubqln1, Ubxn1, Upf1, Uqcc2, Uqcc3, Uso1, Vamp1, Vamp2, Vamp3, Vma22, Vps28, Vps35, Vsnl1, Wbp2, Yes1, Ykt6, Ythdf1, Ythdf2,
Ythdf3, Ywhae, Ywhaz
